Organism: Homo sapiens
Source: Harmonizome dataset Tahoe Therapeutics Tahoe 100M Perturbation Atlas
Set type: drug perturbation
Association: gene-drug perturbation associations by differential expression of gene following drug perturbation
Measurement: gene expression by RNA-seq

Increased expression (100):
GDA, MYOF, TXNRD1, CYP1B1, ASPH, NAMPT, SAMD4A, PDLIM5, NRCAM, FNDC3B, TRIO, RASSF8, EPB41L3, EFNA5, TBC1D8, KYNU, CXCL8, CD109, COL4A6, GBE1, DPP10, SH3KBP1, STC2, NEK7, NPAS2,
PTPN12, AGFG1, SLC7A2, CDH11, SERPINB2, SLC7A11, ATXN1, NFE2L2, ATP2B1, VMP1, PTEN, CTSC, TNPO1, COL4A5, FMNL2, SPTBN1, HIPK2, CRIM1, NRG1, TIPARP, GPAT3, GLS2, USP9X, MB21D2, CACNA2D3,
CARD16, NHSL1, SMURF1, PCBP3, ANO6, RTN4, MEF2A, HSPA8, TNFRSF19, TUSC3, DCBLD2, SLC4A7, SRGAP1, PSME4, ENAH, AUTS2, CTNNA1, LPP, NALF1, EPGN, COL8A1, DST, ZEB2, RAPH1, ADAM17,
ZSWIM6, TENM3, AHR, NTN4, AKR1C1, SPOCK1, STAT1, ZC3H12C, MSN, KIF16B, SNX9, AKT3, SLC9A2, NCKAP1, NCEH1, VCL, ANKRD28, ARHGAP29, RICTOR, SEPTIN10, KDM6A, VPS13C, CDH13, AKAP13, USP34

Decreased expression (100):
CD55 TMSB10 GAPDH PDE4D PTMA ZC3HAV1 RPS6 VIM FN1 RPLP1 RPS12 HSP90B1 RPL26 FTL RPL37A NAP1L1 PDE10A PDE3A RPS19 RPL12 RPL23 RPS8 RPS3 S100A6 PLEKHA5
RPL35A PSD3 MT2A RPL31 MAML3 B2M RPL19 NUCKS1 EIF1 PM20D1 IGFBP3 RPL9 RPL36 RPS27 RGS2 RACK1 GNAS TPT1 RPL13A RPS27A RPL34 HSPD1 RPLP0 RPS29 RPL11
RPS4X ANTXR1 NPM1 MDM2 RPS14 RPL35 RBMS3 TM4SF1 RPL37 YBX3 SLC25A5 TBXT GRAMD1B RPS24 KIAA0825 WARS1 RPS23 RPLP2 NHS FNDC3A ISG15 SRGN CANX RPL7A RPS17
RPL18 RPS2 RPL36A CTNND2 LIMCH1 PRKN HLA-A RPL17-C18orf32 ACTG1 RPS16 RPL32 PBX1 OASL ADGRD1 SCN3A RPL5 EIF5B BASP1 HLA-B TGFBI PRRC2C CSGALNACT1 RPL7 TPI1 PDGFA

Gene set: Menadione_NCI-H460
Menadione perturbation in NCI-H460 cell line (Tahoe Therapeutics)
